# Sequentially Acting Sox Orchestrate GSE117997 1

Organism: Mus musculus
Source: Enrichr library RNAseq Automatic GEO Signatures Mouse
Set type: genes differentially expressed between conditions of a GEO RNA-seq study

Up-regulated or higher (250):
Abhd4, Acsf2, Acsl6, Adam11, Adamts9, Adamtsl1, Adgra1, Adra2a, Aebp1, Agt, Ak5, Als2cl, Ampd3, Ank, App, Aqp4, Arhgap23, Atf3, Atp1b2, Axl, Azin2, Bace2, Bbox1, Bdh1, Bdh2,
Bicdl1, C3, C4b, Ca5b, Cadps, Capn1, Cat, Cav2, Ccdc136, Ccdc148, Ccdc190, Ccdc80, Cd59a, Cd63, Cep170b, Clu, Cnn3, Cntf, Col15a1, Col23a1, Col3a1, Coq8b, Cpxm2, Cryab, Csf1,
Ctsb, Ctsd, Ctsl, Ctso, Cyp46a1, Cyp4f14, Cyp4v3, Dbi, Dcn, Dcx, Dhrs1, Dnaaf9, Dpt, Dtna, Ecm2, Elavl3, Elovl7, Emp2, Eno2, Enpp2, Enpp5, Entpd5, Entrep1, Epas1, Eva1a,
Fads3, Fam174b, Fbxo32, Fhl2, Fmo1, Fmod, Fos, Fry, Fuca2, Garnl3, Gbp2, Gbp2b, Gfap, Gja1, Glipr2, Glycam1, Gpam, Gpr17, Gramd2b, Gsn, Hacd2, Hcfc1r1, Hspa2, Hspb1, Hspb8,
Icosl, Id4, Il6st, Iqcg, Itih5, Itpkb, Kcna6, Kcnj16, Klf11, Klhdc8b, Kndc1, Lamp1, Laptm4a, Lgals8, Lhfpl3, Lix1, Lpar1, Lpl, Lrrn3, Lum, Luzp2, Lypd1, Man1c1, Map1lc3b, Mapt,
Matn2, Mkrn1, Mmp19, Mobp, Mras, Mtmr10, Mvp, Myrf, Naaa, Nacad, Nacc2, Nalcn, Nfasc, Ngef, Niban1, Nipal3, Ntm, Oat, Osbpl5, P2rx6, P2ry1, Pacs2, Padi2, Parp3, Pcdh8,
Pcolce, Pdk2, Pex5l, Pgap4, Phactr1, Phactr3, Phkg1, Phyhd1, Phyhipl, Pierce1, Pkp4, Plaat3, Plekha1, Plekha6, Plp1, Plppr1, Podn, Ppm1h, Ppp2r2c, Prdx6, Prelp, Mbp, Prkca, Prnp, Prom1,
Prxl2a, Psd2, Ptpre, Ptprn2, Ptx3, Pxdn, Pygb, Rab11fip4, Rab3il1, Rab6b, Rdh5, Retreg1, Rida, Rnase1, Rph3a, S100a16, S100b, S1pr1, S1pr3, Scarb2, Scg3, Sema4d, Sema6d, Serpina3m, Serpina3n,
Serpinf1, Shisal1, Slc14a1, Slc1a1, Slc1a2, Slc22a5, Slc25a42, Slc31a2, Slc39a14, Slc43a2, Slc4a4, Slc7a11, Slitrk3, Smim1, Snta1, Sntg2, Sorbs2, Sorbs3, Sparc, Sparcl1, Stim1, Stom, Stxbp6, Sv2b, Svip,
Synpo2, Syt1, Tagln3, Tbc1d2b, Tgfb2, Thbs2, Thrsp, Thsd4, Tifa, Timp2, Tmeff2, Tmem108, Tmem117, Tmie, Tnr, Tns3, Trim67, Tspan15, Tuba4a, Ugt8a, Usp35, Usp53, Vstm4, Vwa5a, Zcchc18

Down-regulated or lower (250):
2810025M15Rik, Acsbg1, Adam12, Adamts14, Anp32e, Apln, Arhgap19, Atad2, Aurkb, BC055324, Bora, Brca1, Brinp2, Bub1, Bub1b, C1qbp, Camk2b, Camkk2, Ccdc61, Ccna2, Ccnb1, Ccnd1, Ccnd2, Ccnf, Cdc42ep1,
Cdc45, Cdc6, Cdca2, Cdca3, Cdca5, Cdca7, Cdca7l, Cdca8, Cdh4, Cdk1, Cdk2, Cdk8, Cdkn2c, Cdr2, Cenpa, Cenpm, Cep55, Chaf1a, Chaf1b, Chek1, Chrna4, Chst7, Ckap2l, Cks1b, Coro2b,
Ddx39a, Dennd2a, Dgkz, Dglucy, Dhfr, Dtl, Dusp4, Dusp6, Dut, E2f8, Ect2, Egr1, Eif5a, Elovl6, Epn2, Ercc6l, Etv4, Etv5, Exo1, Ezh2, Fabp7, Fbln2, Fbxo5, Fen1, Fignl1,
Fndc1, Foxm1, Gas2l3, Rgs16, Gldc, Glul, Gm7536, Gmnn, Golm1, Golph3, Grm5, Gtse1, H2ax, H2az1, Hat1, Hectd2, Hells, Hip1, Hlx, Hmga2, Hmgb2, Hnrnpab, Hnrnpf, Hs3st2, Hsp90ab1,
Iffo2, Igf2bp2, Igf2bp3, Igfbp2, Igfbp3, Incenp, Inka2, Ipo5, Kcnc1, Kcnd3, Kcnmb4, Kif11, Kif22, Kif23, Kirrel3, Klf9, Knstrn, Kpna2, Kpna2rt, Larp7, Lbr, Ldlr, Lfng, Lig1, Lmnb1,
Lrrfip1, Lsm2, Mageh1, Mcm10, Mcm2, Mcm3, Mcm4, Mcm5, Mcm6, Mcm7, Melk, Mest, Mmp15, Mms22l, Mthfd1l, Myo1b, Nab2, Nasp, Ncapd2, Ncapg, Ncaph, Nes, Npm1, Nsl1, Nt5e,
Nudcd1, Nuf2, Nup107, Nup210, Olfm2, P2rx7, P4hb, Pa2g4, Pabpc1, Pald1, Pbk, Pclaf, Pcna, Peg12, Pimreg, Plk2, Plk4, Pola2, Pole, Pou3f1, Prc1, Prep, Prkcb, Psrc1, Ptbp1,
Ptn, Pttg1, Racgap1, Rack1, Rangap1, Rasa3, Rassf3, Rcc1, Rhobtb2, Rhoq, Rpl27a, Rpl4, Rps4x, Rrm1, Rrm2, Sack1d, Sall3, Scarb1, Septin11, Septin9, Sgo1, Sgo2a, Shmt1, Skp2, Slc25a25,
Slc25a5, Slc29a1, Slit1, Smc2, Snx9, Sorcs1, Spc24, Spc25, Spon1, Spred2, Spred3, Spry1, Spry2, Spry4, Spsb4, Srd5a1, St8sia1, Stim2, Suv39h1, Synj2, Tacc3, Tagln2, Tbc1d1, Tcf19, Tead2,
Tfdp1, Tgif2, Timeless, Tmem158, Tmem35a, Tmpo, Tnc, Top2a, Topbp1, Tox2, Tpm4, Tpx2, Tshz2, Tubb5, Tubb6, Uba2, Ube2c, Uhrf1, Umps, Vash1, Vrk1, Wdhd1, Wdr90, Wee1, Zwilch

Study: GSE117997
